Gene list: CRCGN017_MCF10A.TP53.M_24H:M13
Species: Homo sapiens
Database: Harmonizome dataset Carcinogenome Chemical Perturbation Carcinogenicity Signatures
Description: 2-amino-5-(5-nitro-2-furyl)-1,3,4-oxadiazole 99.95 um perturbation at 24 h in MCF10A.TP53.M (Carcinogenome)
Set type: small molecule perturbation
Association: gene-small molecule perturbation associations by differential expression of gene following small molecule perturbation
Measurement: gene expression by L1000 assay

Increased expression (47):
- HMOX1 (heme oxygenase 1)
- TXNRD1 (thioredoxin reductase 1)
- ABHD4 (abhydrolase domain containing 4, N-acyl phospholipase B)
- UGDH (UDP-glucose 6-dehydrogenase)
- GLRX (glutaredoxin)
- CCL2 (C-C motif chemokine ligand 2)
- GCLM (glutamate-cysteine ligase modifier subunit)
- SSBP2 (single stranded DNA binding protein 2)
- ABCB6 (ATP binding cassette subfamily B member 6 (LAN blood group))
- SQSTM1 (sequestosome 1)
- PEX11A (peroxisomal biogenesis factor 11 alpha)
- EAPP (E2F associated phosphoprotein)
- MTHFD2 (methylenetetrahydrofolate dehydrogenase (NADP+ dependent) 2, methenyltetrahydrofolate cyclohydrolase)
- TALDO1 (transaldolase 1)
- VAV3 (vav guanine nucleotide exchange factor 3)
- ALAS1 (5'-aminolevulinate synthase 1)
- CYP4F11 (cytochrome P450 family 4 subfamily F member 11)
- PRDX1 (peroxiredoxin 1)
- CTSL (cathepsin L)
- TRIM16 (tripartite motif containing 16)
- RAB5IF (RAB5 interacting factor)
- GSR (glutathione-disulfide reductase)
- VSIG2 (V-set and immunoglobulin domain containing 2)
- KEAP1 (kelch like ECH associated protein 1)
- CABYR (calcium binding tyrosine phosphorylation regulated)
- GATAD2A (GATA zinc finger domain containing 2A)
- UNKL (unk like zinc finger)
- ADGRE5 (adhesion G protein-coupled receptor E5)
- ABCC2 (ATP binding cassette subfamily C member 2)
- ACAA1 (acetyl-CoA acyltransferase 1)
- KRT18 (keratin 18)
- ACLY (ATP citrate lyase)
- SLC7A11 (solute carrier family 7 member 11)
- PYCR1 (pyrroline-5-carboxylate reductase 1)
- DDX27 (DEAD-box helicase 27)
- RBM28 (RNA binding motif protein 28)
- MLLT11 (MLLT11 transcription factor 7 cofactor)
- UBQLN2 (ubiquilin 2)
- RAI14 (retinoic acid induced 14)
- TRIB3 (tribbles pseudokinase 3)
- PEX26 (peroxisomal biogenesis factor 26)
- PRR13 (proline rich 13)
- TICAM1 (TIR domain containing adaptor molecule 1)
- NQO1 (NAD(P)H quinone dehydrogenase 1)
- PHGDH (phosphoglycerate dehydrogenase)
- OXSR1 (oxidative stress responsive kinase 1)
- LOC102724560 (cystathionine beta-synthase like)

Decreased expression (47):
HOXA5, HMG20B, ANKRD10, CDC20, CCNB2, NLRP4, TIMM9, KIF20A, PSMB8, DDB2, DLGAP5, PSRC1, UBE2C, NUSAP1, TOP2A, PLK1, CDKN3, ST6GALNAC2, SCYL3, CCDC92, HMMR, ACYP2, STMN1, ZNF318, GRN,
CENPA, HMGCR, BIRC5, DECR1, CCNB1, PSME1, PPP2R3C, AP5M1, DNM1, AURKA, DNAJC15, PLCB3, WASHC3, ZNF862, CYTH1, NPC2, CKAP2, ROBO4, KRT14, HLA-DRB4, AKAP3, COX16
